CPC020 PC3 24H-anafranil-10.0
Homo sapiens, Enrichr library LINCS L1000 Chem Pert

Set type: genes differentially expressed after treatment with a drug or compound
Resource: https://clue.io/

Up-regulated or higher (45):
- ACKR4 (atypical chemokine receptor 4)
- ACTL7A (actin like 7A)
- ADAMTS8 (ADAM metallopeptidase with thrombospondin type 1 motif 8)
- ARHGAP33 (Rho GTPase activating protein 33)
- ARL2BP (ARF like GTPase 2 binding protein)
- ATP6V0C (ATPase H+ transporting V0 subunit c)
- CACNA1I (calcium voltage-gated channel subunit alpha1 I)
- CEP68 (centrosomal protein 68)
- CLCNKB (chloride voltage-gated channel Kb)
- DPYSL4 (dihydropyrimidinase like 4)
- ENSA (endosulfine alpha)
- GRB10 (growth factor receptor bound protein 10)
- HBB (hemoglobin subunit beta)
- ICE1 (interactor of little elongation complex ELL subunit 1)
- IFNA14 (interferon alpha 14)
- IL12A (interleukin 12A)
- ITIH4 (inter-alpha-trypsin inhibitor heavy chain 4)
- KCTD14 (potassium channel tetramerization domain containing 14)
- KNL1 (kinetochore scaffold 1)
- L1CAM (L1 cell adhesion molecule)
- LOC100507619
- MDN1 (midasin AAA ATPase 1)
- MIA2 (MIA SH3 domain ER export factor 2)
- NPEPL1 (aminopeptidase like 1)
- NRG1 (neuregulin 1)
- NRXN2 (neurexin 2)
- ODAD2 (outer dynein arm docking complex subunit 2)
- PIGF (phosphatidylinositol glycan anchor biosynthesis class F)
- PKLR (pyruvate kinase L/R)
- PLSCR2 (phospholipid scramblase 2)
- PLXDC1 (plexin domain containing 1)
- POU3F2 (POU class 3 homeobox 2)
- PPID (peptidylprolyl isomerase D)
- REEP4 (receptor accessory protein 4)
- RFX1 (regulatory factor X1)
- RPA1 (replication protein A1)
- RREB1 (ras responsive element binding protein 1)
- SLC29A1 (solute carrier family 29 member 1 (Augustine blood group))
- SLC38A7 (solute carrier family 38 member 7)
- SMARCD2 (SWI/SNF related BAF chromatin remodeling complex subunit D2)
- SOX11 (SRY-box transcription factor 11)
- SPINK2 (serine peptidase inhibitor Kazal type 2)
- SRC (SRC proto-oncogene, non-receptor tyrosine kinase)
- WNT7A (Wnt family member 7A)
- WSB2 (WD repeat and SOCS box containing 2)

Down-regulated or lower (50):
- ADM (adrenomedullin)
- AKAP13 (A-kinase anchoring protein 13)
- ALDH7A1 (aldehyde dehydrogenase 7 family member A1)
- ALDH9A1 (aldehyde dehydrogenase 9 family member A1)
- AMIGO2 (adhesion molecule with Ig like domain 2)
- ANGEL2 (angel homolog 2)
- AQP1 (aquaporin 1 (Colton blood group))
- ARFGEF1 (ARF guanine nucleotide exchange factor 1)
- ARHGEF17 (Rho guanine nucleotide exchange factor 17)
- ATF6 (activating transcription factor 6)
- B4GALT4 (beta-1,4-galactosyltransferase 4)
- BABAM2 (BRISC and BRCA1 A complex member 2)
- BCLAF1 (BCL2 associated transcription factor 1)
- BRD4 (bromodomain containing 4)
- CADM4 (cell adhesion molecule 4)
- CASP2 (caspase 2)
- CASP5 (caspase 5)
- CD24 (CD24 molecule)
- CHRNG (cholinergic receptor nicotinic gamma subunit)
- COPS8 (COP9 signalosome subunit 8)
- CORIN (corin, serine peptidase)
- CROCC (ciliary rootlet coiled-coil, rootletin)
- CRY2 (cryptochrome circadian regulator 2)
- CSTF1 (cleavage stimulation factor subunit 1)
- CTNNA1 (catenin alpha 1)
- DDX19A (DEAD-box helicase 19A)
- DLEC1 (DLEC1 cilia and flagella associated protein)
- DPP4 (dipeptidyl peptidase 4)
- DPT (dermatopontin)
- FRZB (frizzled related protein)
- GAP43 (growth associated protein 43)
- GFI1B (growth factor independent 1B transcriptional repressor)
- GTSE1 (G2 and S-phase expressed 1)
- H2AZ2 (H2A.Z variant histone 2)
- HADHA (hydroxyacyl-CoA dehydrogenase trifunctional multienzyme complex subunit alpha)
- JADE2 (jade family PHD finger 2)
- KLF3-AS1 (KLF3 antisense RNA 1)
- LAMB1 (laminin subunit beta 1)
- LSR (lipolysis stimulated lipoprotein receptor)
- MIF (macrophage migration inhibitory factor)
- NUP133 (nucleoporin 133)
- PIN1 (peptidylprolyl cis/trans isomerase, NIMA-interacting 1)
- PRKACA (protein kinase cAMP-activated catalytic subunit alpha)
- PSME2 (proteasome activator subunit 2)
- RBM15B (RNA binding motif protein 15B)
- TIMM17B (translocase of inner mitochondrial membrane 17B)
- TMEM132A (transmembrane protein 132A)
- TPD52L2 (TPD52 like 2)
- WDR83OS (WD repeat domain 83 opposite strand)
- ZWINT (ZW10 interacting kinetochore protein)
